Organism: Homo sapiens
Source: Enrichr library LINCS L1000 Chem Pert
Set type: genes differentially expressed after treatment with a drug or compound
Resource: https://clue.io/

Up-regulated or higher (27):
SORL1 TMT1A LYZ ADH1B HOXA5 TPD52 CXCL14 LAMP3 SMAD3 SQLE MMP10 BEX4 CXCL9 PDE2A MAGEA3 TNFAIP8 SERPINF1 SCN3A HSPA6 ADA2 RRS1 ACKR3 PDGFRA PRKAR2B C1orf115
FKBP1B MAGEA6

Down-regulated or lower (27):
DKK1, RASA1, POLE2, MYBPC1, TARP, SFRP1, TUBB4B, MAPKAPK3, DES, AMIGO2, TSPAN8, AGTR1, TST, H1-0, IGFBP4, ATP1B1, MCM3, IFI44, CCNB2, CENPU, OAS1, ELOVL6, ZNF185, LTF, MBNL1,
ANXA3, GTPBP8

Gene list: LJP005 MDAMB231 24H-CGP-60474-0.12
